BRD-K84987553_-666_HT29_6.0_h_10.0_um
Homo sapiens, Harmonizome dataset LINCS L1000 CMAP Signatures of Differentially Expressed Genes for Small Molecules

Set type: small molecule perturbation
Association: gene-small molecule associations by differential expression of gene following small molecule perturbation
Measurement: gene expression by L1000 assay

Increased expression (36):
- 1060P11.3
- ABCB6 (ATP binding cassette subfamily B member 6 (LAN blood group))
- ABHD4 (abhydrolase domain containing 4, N-acyl phospholipase B)
- AKR1C1 (aldo-keto reductase family 1 member C1)
- AKR1C2 (aldo-keto reductase family 1 member C2)
- AKR1C3 (aldo-keto reductase family 1 member C3)
- ALDH3A1 (aldehyde dehydrogenase 3 family member A1)
- BAG3 (BAG cochaperone 3)
- CBR1 (carbonyl reductase 1)
- CBR3 (carbonyl reductase 3)
- CEBPA (CCAAT enhancer binding protein alpha)
- CTSL (cathepsin L)
- CYP1B1 (cytochrome P450 family 1 subfamily B member 1)
- EPHX1 (epoxide hydrolase 1)
- FTH1 (ferritin heavy chain 1)
- G6PD (glucose-6-phosphate dehydrogenase)
- GCLM (glutamate-cysteine ligase modifier subunit)
- HMOX1 (heme oxygenase 1)
- HPRT1 (hypoxanthine phosphoribosyltransferase 1)
- HSPH1 (heat shock protein family H (Hsp110) member 1)
- ME1 (malic enzyme 1)
- NQO1 (NAD(P)H quinone dehydrogenase 1)
- NTRK2 (neurotrophic receptor tyrosine kinase 2)
- PGD (phosphogluconate dehydrogenase)
- PHLDA1 (pleckstrin homology like domain family A member 1)
- PIR (pirin)
- PTX3 (pentraxin 3)
- RAP1GAP (RAP1 GTPase activating protein)
- SERPINE2 (serpin family E member 2)
- SLC7A11 (solute carrier family 7 member 11)
- SNX11 (sorting nexin 11)
- SQSTM1 (sequestosome 1)
- TRIM16 (tripartite motif containing 16)
- TXN (thioredoxin)
- TXNRD1 (thioredoxin reductase 1)
- UGDH (UDP-glucose 6-dehydrogenase)

Decreased expression (18):
PEG10, RELN, GPM6B, A2M, VTCN1, XIST, BLNK, FHL1, CPE, SELENOP, RHOB, SPON1, PDZD2, THBS2, RAPGEF5, CYP3A5, RGS2, KLK5
